# BRD-K48488978_YM-201636_A375_24_h_1.11_um

Organism: Homo sapiens
Source: Harmonizome dataset LINCS L1000 CMAP Signatures of Differentially Expressed Genes for Small Molecules
Set type: small molecule perturbation
Association: gene-small molecule associations by differential expression of gene following small molecule perturbation
Measurement: gene expression by L1000 assay

Increased expression (92):
1060P11.3 ACSL1 AHNAK2 AMDHD2 AOX1 ARL4C ASAH1 ASS1 ATP6V1D BCL6 BHLHE40 CAST CCNA1 CD55 CFD CHI3L1 CSTB CTSA CTSB CTSK CTSL CYP51A1 DHCR24 DHCR7 EPN2
ERG28 FADS1 FADS2 FCGBP FDFT1 FDPS GEM GNPDA1 GNPTAB GPNMB GPR137B HMGA2 HMGCR HMGCS1 HMOX1 IDI1 IFI30 IFITM1 IGFBP5 INSIG1 LDB3 LDLR LGALS3 LPIN1 LSS
MAFB MMP3 MSMO1 MTSS1 MVP NAV2 NEAT1 NEU1 NPC1 NUPR1 OPTN PCDH9 PHLDA1 PIK3R1 PLA2G2A PPARGC1A RAB29 RRAGC RRAGD S100A10 S100A11 SCD SDCBP SLC2A6 SLC5A3
SPP1 SQLE SQSTM1 SVIL SYNE2 TFPI2 TGM4 TKT TM7SF2 TPP1 TRIM2 TSPAN4 UAP1L1 VAT1 VCAN VEGFA WIPI1

Decreased expression (48):
- AREG (amphiregulin)
- BEX1 (brain expressed X-linked 1)
- CA2 (carbonic anhydrase 2)
- CD24 (CD24 molecule)
- CEACAM8 (CEA cell adhesion molecule 8)
- CERS6 (ceramide synthase 6)
- CORO1A (coronin 1A)
- CSRP2 (cysteine and glycine rich protein 2)
- CSTA (cystatin A)
- DEFA4 (defensin alpha 4)
- FABP4 (fatty acid binding protein 4)
- FGFR3 (fibroblast growth factor receptor 3)
- FKBP1B (FKBP prolyl isomerase 1B)
- GATA3 (GATA binding protein 3)
- GMFG (glia maturation factor gamma)
- GOLT1B (golgi transport 1B)
- HCAR3 (hydroxycarboxylic acid receptor 3)
- HCLS1 (hematopoietic cell-specific Lyn substrate 1)
- HMG20B (high mobility group 20B)
- IRAG2 (inositol 1,4,5-triphosphate receptor associated 2)
- ITGA6 (integrin subunit alpha 6)
- ITM2A (integral membrane protein 2A)
- KIF20A (kinesin family member 20A)
- KRT14 (keratin 14)
- KRT17 (keratin 17)
- KRT5 (keratin 5)
- KRT6A (keratin 6A)
- KRT6B (keratin 6B)
- LAPTM5 (lysosomal protein transmembrane 5)
- LMO2 (LIM domain only 2)
- MEF2C (myocyte enhancer factor 2C)
- MYB (MYB proto-oncogene, transcription factor)
- MYBL2 (MYB proto-oncogene like 2)
- NXT2 (nuclear transport factor 2 like export factor 2)
- PLAC8 (placenta associated 8)
- POLE2 (DNA polymerase epsilon 2, accessory subunit)
- RAC2 (Rac family small GTPase 2)
- S100A7 (S100 calcium binding protein A7)
- S100A8 (S100 calcium binding protein A8)
- S100A9 (S100 calcium binding protein A9)
- SFN (stratifin)
- SORBS3 (sorbin and SH3 domain containing 3)
- SPRR1A (small proline rich protein 1A)
- SPRR1B (small proline rich protein 1B)
- SRGN (serglycin)
- TACSTD2 (tumor associated calcium signal transducer 2)
- TMSB15A (thymosin beta 15A)
- TSPAN13 (tetraspanin 13)
